Gene list: 9-ING-41_SHP-77
Species: Homo sapiens
Database: Harmonizome dataset Tahoe Therapeutics Tahoe 100M Perturbation Atlas
Description: 9-ING-41 perturbation in SHP-77 cell line (Tahoe Therapeutics)
Set type: drug perturbation
Association: gene-drug perturbation associations by differential expression of gene following drug perturbation
Measurement: gene expression by RNA-seq

Increased expression (100):
HSP90AA1, RPS6, RPL37A, RPS3, NR3C1, STC1, RPS8, CALCA, GAPDH, PABPC1, RPL7, RPL26, RPS12, RPL37, ACTG1, RPL11, IGFBP2, FTL, RPS27, RPL12, RPL8, RPS19, IFI6, RPL36, RPL32,
RPS16, RPL31, RPL19, MAP1B, EIF1, SNAP25, CPE, RPS29, RACK1, RPS17, B2M, RPS2, RPS25, MT2A, RPS21, NBEA, TPT1, RPS23, INHBA, ISG15, RPLP1, RPS11, RPL35, FNDC3A, DSTN,
RPS15, RPL35A, RPS5, RPL18, SIK2, UQCRB, NCOR1, RPL23, TANC2, STXBP5, RPS14, RPL38, RPL7A, RPL17-C18orf32, RPLP0, PSMA7, PA2G4, EIF5B, ATP5F1E, RPL10A, RPS13, COX6C, IRS2, RPL5, CENPF,
RPL34, TXNRD1, SCG2, RPL36AL, EIF4G3, KPNB1, GPHN, RPL30, RPLP2, TTC19, UBA52, SUPT16H, RPL15, NIPSNAP2, RPL36A, PTMA, GOLGA4, SCFD1, GRIK1, COXFA4, ATF4, SLC38A2, NIPBL, CHGA, TFF3

Decreased expression (100):
NRG1, VGF, ESRRG, NALF1, PDE10A, HSPA5, PEG10, ADARB2, TENM1, MYH9, MCL1, HNRNPA2B1, GPC6, PTPRN2, RPH3AL, KCNB2, IGFBP5, UBC, DIP2C, CADM1, GRB10, CTNNA1, RORA, CACNA1D, CHGB,
SMYD3, ROBO1, PCSK1, LOC112694756, RERE, HNRNPU, PLOD2, PCBP3, APP, MARCHF6, EFNA5, NELL1, PCBP2, UBR5, NBAS, RAD51B, RNF213, AUTS2, RALGAPA2, KCNMB3, POU2F1, EGR1, NCAM1, EGLN3, MBNL2,
MAML3, DYNC1H1, ERRFI1, SFPQ, CA8, HSP90AB1, CANX, NKAIN2, SLCO3A1, CACNA1A, GMDS, NINL, GSE1, HMGB2, TSPYL2, KDM5C, MSI2, SCD, DGKD, KLHL29, RIMBP2, JAZF1, RAD21, ZNF407, SDK1,
KBTBD2, ARHGAP26, LRFN2, TM9SF3, EZH2, IGF1R, KCND2, SPIDR, JUN, MYT1L, FBXO34, POLR2A, KIF26B, MYH10, NLGN1, ZFC3H1, TUBGCP3, IQSEC1, HELZ, P4HB, LIFR, JAM3, TOP2A, EIPR1, RIT2
